NPM1 mutated npm human GSE34860 sample 1738
Homo sapiens, Enrichr library Gene Perturbations from GEO

Study: GSE34860
Set type: genes differentially expressed after knockdown, knockout, mutation or overexpression of the named gene
Resource: http://www.ncbi.nlm.nih.gov/geo/

Up-regulated or higher (274):
ACSL1, ADGRE1, ADGRE5, ADGRG1, AHNAK, AIF1, ALOX5AP, ANXA1, ANXA2, ANXA5, ARHGAP25, ARHGEF3, ARL6IP5, ARL8B, ATP5F1E, ATP6V1B2, ATP8B4, AZU1, BAHCC1, BASP1, BEX1, BEX3, BEX4, BIK, BMI1,
BTG1, C1QA, C3AR1, CAMLG, CASP1, CAST, CAT, CCND3, CD14, CD163, CD164, CD24, CD37, CD52, CD9, CD93, CEBPB, CFD, CFP, CLC, CLIC1, CLNS1A, COL4A5, COMMD3, COX7A2,
CPA3, CPVL, CRIP1, CST3, CSTA, CSTB, CTSC, CTSD, CTSG, CTSH, CX3CR1, CXCR4, CYAT1, DAD1, DEFA3, DEFA4, DEFB1, DMXL2, DRAM1, DYNLL1, EFHD2, EIF1B, EIF3G, EIF3H, EIF4A2,
ELF1, EMP3, F13A1, FAM117A, FBP1, FCER1G, FCN1, FDFT1, FGL2, FLNA, FLT3, FN1, FNBP1, FOXC1, FTH1, FTH1P5, FTO, GATA2, GFI1, GRN, H1-10, H1-2, H2AC19, H2AC6, H2BC12,
H2BC12L, H2BC21, H2BC4, H2BC5, H2BC6, HEBP2, HHEX, HINT1, HK3, HLA-F, HOMER3, HOXA10, HOXA5, HOXA9, HOXB2, HSD17B4, HSPA5, HSPA8, ICAM2, IDH1, IFI30, IFNGR1, IFNGR2, IGF2BP2, IGFBP2,
IGHG1, IGK, IGL, IGLV1-44, IMPDH2, IRS2, KRT18, LAPTM4A, LAPTM4B, LGALS2, LGALS3, LGALS3BP, LILRB3, LMBRD1, LMNA, LMO2, LPXN, LRP10, LST1, LTBP1, MAFB, MAN2B1, MAT2B, MEIS1, MGAT1,
MGST2, MMP2, MORF4L2, MSL1, MSRB1, MTCH1, NACA, NAP1L1, NCF1, NCF1C, NDFIP1, NDUFB1, NDUFC1, NFE2, NINJ1, NME1-NME2, NOP53, NPC2, NPTN, ORAI3, PACSIN2, PBX3, PDGFC, PF4, PFDN5,
PIM1, PLBD1, PLD3, PLEK, PNRC2, PPA1, PPBP, PRDX1, PRKCD, PSAP, PTMAP5, PTPN6, RAB13, RAB5IF, RAP1B, RNASE2, RNASE3, RNH1, RPL10A, RPL11, RPL12, RPL13A, RPL17, RPL18AP3, RPL22,
RPL23, RPL28, RPL29, RPL30, RPL32, RPL35, RPL36, RPL36AL, RPL37, RPL39, RPL41, RPL9, RPLP2, RPS11, RPS12, RPS13, RPS17, RPS20, RPS27, RPS29, RPS9, RTL8C, RTN4, S100A10, S100A4,
S100A6, SATB1, SCHIP1, SCO2, SCPEP1, SEC31B, SELENOP, SELPLG, SERPINA1, SH3BGRL3, SHLD2, SLC20A1, SLC38A10, SMC4, SMCO4, SNHG32, SNRPG, SNX10, SPINK2, SRGN, SRSF5, STAB1, SULT1A1, SULT1A4, TAF7,
TARP, TBXAS1, TIMP1, TLR2, TMBIM1, TMEM176A, TMEM176B, TMEM59, TNFAIP8, TNFRSF1A, TNS3, TRGC2, TSC22D1, TSPO, TXNIP, TYROBP, UBA52, UBE2E3, VCAN, VIM, WARS1, ZDHHC7, ZFP36L2, ZNF706

Down-regulated or lower (326):
TSC22D3, TRH, DEPTOR, MGLL, TMSB10, ADA, TUBA1B, S100A9, ITM2B, PRG2, IGFBP7, DUSP1, JUP, SEPTIN9, RAB32, GMFG, SERPINB1, HOPX, HMGB1, PTDSS1, SERPINF1, ADIPOR1, CHST12, DYNLT1, YWHAQ,
PRC1, MEST, FUT4, AHSP, JUND, GPI, KPNA2, SLC38A1, SNRPB, ALDH2, PARK7, IGLL1, PDE4B, FECH, TGFBI, MS4A3, CKS1B, CAPNS1, RPS4Y1, EPB42, TUBA4A, ROGDI, QARS, PLP2, HLA-B,
HLA-DMA, HLA-DPA1, LY86, SLC38A2, RAC2, RPL23A, PABPC4, NHP2, RPLP0, MT1HL1, FBL, IRF8, IL2RG, B2M, HSP90AA1, SLC25A6, HMGN2, NDUFS5, HNRNPAB, SNRPD3, CCNG1, PCLAF, ITM2C, LSP1, NPR3,
SELL, TRMT5, SOD1, SNURF, HMGB2, CTSW, MACROH2A1, MIF, PSME2, EEF2, ZWINT, MDH1, ACTB, IFITM3, MYO1F, HLA-DRB5, GNAS, HLA-C, MIR1244-3, SEC13, IFITM1, CD7, LIPA, IRF7, UBE2C,
SPRY1, CD38, RETN, P2RX5, TRDV3, GLO1, ATP1B3, ACTG1, RPL7A, LCP1, HLA-DQB1, KARS1, ARHGDIB, EIF3D, DDX21, LOC81691, TMSB4X, BLVRB, HDGF, NDUFC2, RHOA, CLEC2B, POU4F1, NUCB2, LAT2,
ANP32B, CMPK1, CORO1A, UGCG, PTMA, BLNK, PALM2AKAP2, APEX1, MCM7, PMAIP1, MCM2, EIF1, DHRS3, GALC, CD69, PSMB7, RPIA, COPS3, CS, PDZD8, NIBAN1, DDOST, PPIA, RAB5C, ARHGEF6,
CD53, PLIN2, ITM2A, XK, CYBA, TOP2A, PPP1R15A, NCOA4, ARF1, BNIP3L, BPI, HLA-DPB1, GPX1, S100A8, H3P6, RPS14P3, H2AZ1, SERPINB6, LTF, IFITM2, TUBA1A, NKG7, GTF3A, FXYD5, LTA4H,
HIF1A, RPS8, CANX, TPX2, P4HB, CLEC5A, RPS5, CD48, UBB, MPC2, SUMO2, CA1, LAMP5, RPS26, IDH2, CENPU, GABARAP, PFN1, SF3B5, PLAC8, CFL1, HMGN1, RPN2, PFKP, HNRNPA1P10,
MARCHF8, LPAR6, SAT1, TFRC, PROM1, DNTT, HBG2, MPO, FOSB, VAMP8, HPGDS, CD3D, PTTG1, NUCLEOLIN, TESC, RBMX, GSN, MPP1, HLA-DQA1, ACAT1, SLC4A1, APLP2, YBX1, CTSA, HLA-DRB4,
RNASET2, MAN1A1, HBA1, S100P, SET, RRM2, TTC3, GGA1, STRAP, NME4, RNF138, TPI1, HLA-DRA, ATP5MG, B3GNT2, LOC100133583, TUBB, R3HDM4, HBB, ATF4, RGCC, CD74, RPL21, LGALS1, HLA-A,
PCNA, MT2A, COX6A1, PHB2, HNRNPA1, ZFP36, RPL19, SLC25A5, HSD17B11, SORL1, MRC1, FOS, HMGN3, GTF2A2, TSPAN13, FBXO7, PSME1, VDAC2, ERP29, NMI, RNF10, GNB1, PARP8, HBD, TUBB4B,
GUSB, ENO1, HAUS4, EIF3CL, TUBA1C, ALAS2, LAPTM5, JAK1, GLYR1, GNG5, TMA7, CYTL1, MXI1, SNCA, LDHB, DDIT4, YPEL5, LYZ, HLA-DMB, LDHA, STOM, TYMS, UQCRH, MT1H, SLC7A5,
CXCL8, PTTG1IP, GLRX5, MCM6, GSTO1, MICAL1, CCNB2, DUT, PTGER4, IER2, CHCHD2, TCEA1, CEACAM8, PDLIM1, SCCPDH, PRTN3, TENT5A, HMBS, ARL2, CYCS, HNRNPA3, CDK4, CD34, GYPC, HLA-DRB1,
NFKBIA
